Set: CPC001 HCC515 24H-mevastatin-10.0
Species: Homo sapiens
Database: Enrichr library LINCS L1000 Chem Pert
Set type: genes differentially expressed after treatment with a drug or compound
Resource: https://clue.io/

Up-regulated or higher (72):
ACSL1, ACTG1, ADGRV1, AFF1, ALOX5AP, ANKRD12, APBB1, ATP6AP2, BAZ2A, BCL6, BNC2, C1QA, CALD1, CAPN10, CBLL1, CCKBR, CD44, CD6, CDK10, CEBPD, CFH, CFLAR, CGA, CGREF1, CLDN18,
CLN3, CMKLR1, COL4A3, COPZ2, CRH, DMRT1, DNAJA2, DST, DTL, DUSP22, EBNA1BP2, ECEL1, EDA, EDEM3, EI24, EIF1AX, EP300, ERVMER34-1, ESM1, ETV2, FAM53C, FZD7, FZD9, GAR1, GNG5,
GPR161, H2BC8, IDUA, IGF2BP2, IGHM, LINC03124, LSM14A, NPAS1, NPY, OTOF, PAGR1, PNLIPRP2, POLD4, SPAG7, SPDEF, STK10, TM4SF1, TMEM97, TRIM13, TRPM3, TSPAN3, WIPF2

Down-regulated or lower (132):
AAK1 AASS ABCE1 ACADL ADCY1 ADGRE3 ADH5 AGRN AKR1C1 ALOX12 ALOX12B ALOX5 AMBRA1 AMD1 AMH ANKHD1 ANKLE2 ANXA11 ANXA3 AP1M2 APOA1 APOC4 AQP1 ARF1 ARHGAP26
ARL1 ARL4A ASTN1 ATP6V0C ATP8B4 ATXN1 AVEN B4GALT7 BACH1 BCL2 C7 C8A CACNA1I CACNG1 CAPN10 CBLB CCL5 CCND2 CDC16 CES3 CFLAR CHD7 CHD8 CHD9 CHRNA4
CNOT4 COMT COX5B CRK CYLC1 DCAKD DDX28 DDX5 DIP2A DSCC1 DUSP3 EED EHMT1 EIF3H EIF4E2 EIF4EBP1 ELAVL2 ENC1 FBXW4P1 FOLH1 FUT9 GAS7 GPAA1 GPX7 GRM5
GTPBP4 GUCY1A2 H2AC4 H2AC6 H2AC8 HLA-DMA HLA-DRA IKBKE IL1B IL6ST ITGA8 JMJD6 KDELR2 KHDC4 KIF14 KRIT1 KRT5 LINC01565 LSR NENF NFATC4 NPEPL1 NR1H2 PAFAH1B3 PDE4DIP
PIGB POLR1HASP PPP1R14B PPP2R5D PRPF18 PSMG1 PTPRC PUF60 PXN RAB31 REEP4 RPA1 RPL39L RREB1 SACK1E SGF29 SH3BP5 SNCA SNHG32 SOX11 TANC2 TRAM2 XBP1 ZC2HC1C ZNF839
ZNF84 ZNF93 ZNHIT1 ZNRF4 ZP2 ZPBP ZRSR2
